Organism: Homo sapiens
Source: Enrichr library L1000 Kinase and GPCR Perturbations
Set type: genes differentially expressed after knockdown, knockout, mutation or overexpression of the named gene
Resource: https://clue.io/

Up-regulated or higher (300):
ACBD4 ACHE ACOX1 ACTR5 ADAM2 ADAM22 ADAMTS13 ADARB2 ADRA1D AFF2 AGGF1 AGK AKAP1 ALPK1 AMELX ANGEL1 ARIH2 ASMTL-AS1 ASTE1 ATP13A1 ATP9B AVPR1A B9D2 BAG6 BMP8A
BMP8B BRF1 BTNL3 C19orf73 C9orf40 CAMSAP1 CAPN11 CAV3 CBX2 CCAR2 CCDC57 CCNP CD320 CDKN2A-AS1 CDX4 CEP104 CEP164 CFAP46 CFAP74 CHAT CHRND CINP CLCN7 CLEC16A CLUHP3
COLQ CPLANE2 CRACDL CROCC CROCCP3 CRYBB2 CRYBG2 CXXC1 DCAF4 DGKQ DHODH DHX34 DNAH6 DNAH9 DNAI2 DNAJC17 DNASE1L2 DOCK6 DRC3 DRC4 DTNA DTX2P1-UPK3BP1-PMS2P11 DUSP6 DUX4L8 DYNC2I1
E2F2 EDDM3A ELP6 ENTREP2 EXOC7 FAABTP FAM86C1P FGF21 FGF8 FOXN3 FRAS1 FSCN2 FZD8 GABRA4 GABRG2 GDF9 GDNF GDPD2 GEMIN7 GLP2R GNAS GNRH2 GOLGA6A GPR157 GRIP1
GRIP2 GRP GTF3C2 H4C1 HBQ1 HCN4 HIC1 HNF4A HPS1 HROB HS6ST1 HSP90AA1 IBA57 IFT38 IL25 IL5RA INPP1 INTS11 ITGB1 ITPK1 KCNAB3 KCNF1 KCNIP2 KCNK13 KDM5A
KIF25-AS1 KLF11 KLHL35 KLK14 KRT19P2 KRT8P12 KXD1 LAS1L LCMT2 LHX2 LHX5 LLPH LOC100130741 LOC157562 LRRC3 MAB21L4 MAP2K5 MAP4K1 MAPK4 MAU2 MBD1 MCF2 MEAK7 MED16 MED7
MKRN3 MKS1 MLH3 MLLT1 MLN MORC2 MRNIP MST1 MTHFD2 MUTYH MYO7B MZF1 NACA NCAPH2 NCR2 NEUROD2 NOL10 NOP14-AS1 NR2C1 NSUN5P1 NUP188 NXF2 NYX OBSCN ONECUT2
OSBPL2 PACS1 PCBP2 PCMTD2 PDS5B PEX11A PEX16 PGP PGS1 PHKG1 PIDD1 PIWIL2 PLA2G2E PLA2G6 PLXNA1 POU3F3 PPBPP2 PPFIA2 PRDM1 PRKAR1B PRMT7 PRPF40A PRPF6 PSG11 PSORS1C1
PTPN21 QTGAL RAB40AL RAB40C RACK1 RAD52 RAP2A RECQL5 REEP2 RELA RFX1 RGS12 RIPPLY3 RNF123 RPAP1 RPL13 RPL3 RPL37 RPL6 RPS13 RPS14 RREB1 RRP12 SAMD4B SART3
SCARB1 SCNN1D SCRT1 SETD4 SGF29 SHH SIRT5 SLC15A1 SLC24A1 SLC37A4 SLC41A3 SLC6A20 SNAPC4 SNRNP200 SNTG2 SNW1 SPIDR SPPL2B SPRY4 SREK1IP1 SSX3 SSX5 ST8SIA5 STAG1 SUGP2
SYT12 TAF4 TBX10 TECPR2 TF TMSB10 TP53BP2 TPR TRAIP TRAP1 TREH TREX2 TRIM10 TRIM15 TRPV5 TSNAXIP1 TTC31 TTI1 TTLL5 TUBG1 UBE2I UBE3B UBR7 USP22 VPS11
VWA7 WDR45 WDR59 WNK1 XIST XRCC3 XRCC4 XYLB ZBTB1 ZBTB17 ZBTB25 ZC2HC1C ZCCHC14 ZCCHC4 ZFP2 ZFR2 ZMYND8 ZNF224 ZNF225 ZNF335 ZNF606 ZNF692 ZNF839 ZPR1P1 ZZEF1

Down-regulated or lower (300):
ABCB11, ACADS, ACKR5, ADAM20, ADGRD2, ADGRF1, AGFG1, AMHR2, ANXA2P1, APBA1, ARFIP2, ARHGEF2, ARK2N, ARL4D, ARNT, ARSB, ART1, ASAP3, ASIC4, ATF7, ATP2B3, ATP2C1, ATXN8OS, BCL2L13, BECN1,
BMP1, BRF2, C13ORF41, C6orf47, CABP5, CACNB3, CALCR, CASP9, CCDC134, CCL27, CCNA2, CCND3, CCT5, CCT8L2, CD28, CDK20, CDKL2, CEMIP2, CENPO, CHRD, CHRNA10, CHRNA6, CIITA, CLASP2, CLIP4,
CLTC, CMTR1, CNPY4, COX10, CPLX2, CR1, CRYGC, CRYGD, CSRP1, CT62, CWF19L1, CYP2A7P1, DBR1, DCAF17, DCLK2, DCT, DCTD, DIAPH2-AS1, DOCK5, DSCR4, ELL, EMILIN2, ENTPD2, ERCC4, EVC,
EWSR1, EYA3, F2RL3, FABP2, FAM131B, FAM153A, FAM66D, FASLG, FBXW10B, FHL2, FLJ20712, FN3K, FRMD4B, GABARAPL3, GADD45B, GBF1, GDAP1L1, GFM1, GH2, GINS3, GJA8, GLRA1, GNAT1, GNB3, GPD2,
GPR107, GPR31, GPR45, GPR85, GPRIN2, GRIA4, GTF2A2, H2BC13, HCG26, HECW1, HNRNPA3P1, HNRNPUL2, HRH2, HS3ST3B1, HSD17B3, HTR1D, HUNK, IL17A, IL21, IL23A, IMPG2, ITGB5, ITGB8, KCNH1, KCNK15,
KCNQ3, KDELR2, KIAA0509, KIF2C, KLF17P1, KLHL22, KRT31, KRT33A, KRT33B, KRT34, KRT35, KRT76, KRT83, KRT84, KRT9, LILRA6, LIN7C, LINC00472, LINC00474, LOC100128640, LOC100130331, LOC100287387, LOC730227, LPAL2, LRRC37BP1,
MAP1A, MASP1, MC2R, MED31, MED8, MFN1, MIA2, MMP26, MOGAT2, MPC2, MR1, MRPL19, MRPS18A, MTERF3, MTERF4, MTF1, MTHFR, MTMR8, MTNR1B, MVP, MYCT1, MYL10, MYO5A, MYO7A, NAGLU,
NENF, NF2, NFATC4, NGDN, NGF, NKX6-1, NMT1, NSD3, NUDT7, OAZ3, OPRD1, OR7A17, OR7C1, OR7E24, OTUD7B, PCBD1, PCYT1B, PDE1C, PGRMC1, PHF2, PHOX2A, PHTF1, PKNOX2, POLR2A, POLR2K,
POU3F1, PPARD, PPIA, PPIE, PPP1R2C, PRKAA2, PRKACG, PRKAG2, PRKN, PRORP, PROZ, PSG1, PSG3, PSG9, PTH1R, PTPRJ, PURG, RAB27A, RAB30, RAB3GAP1, RAE1, RARB, RARG, RASSF1, RAX,
RBMS2, RDH8, RHBDD3, RHEB, RIF1, RNF121, RNF167, ROM1, RPL30, RPS27, SACK1E, SCFD1, SEC24D, SIGLEC7, SIGLEC8, SIRPB1, SLC17A1, SLC22A13, SLC22A17, SLC22A6, SLC25A30, SLC25A44, SLC39A2, SLC39A9, SLC67A2,
SLC6A2, SLC7A4, SMAD6, SMIM2, SNRNP35, SNX6, SOCS7, SRC, SRCAP, STIM1, STK25, STK3, STRA6, SUMO1, SYPL1, TAAR3P, TACR1, TAOK2, TBX4, TBX6, TEC, TESPA1, TFAP4, THOC5, TIMM10B,
TINF2, TMCO1, TMEM209, TMEM212, TMEM214, TNFSF12, TNPO2, TNR, TREX1, TRGV5, TRMT44, TRPM3, TWF2, UCP3, ULBP1, VN1R1, WHR1, WNT2B, YWHAH, ZBTB7B, ZC3H7B, ZIC4, ZNF197, ZNF280A, ZNF646

Gene list: GPR125 knockdown 96h HA1E
